# AC-91-TS36_0.1uM

Organism: Homo sapiens
Source: Harmonizome dataset NIBR DRUG-seq U2OS MoA Box Gene Expression Profiles
Set type: drug perturbation
Association: gene-drug perturbation associations by differential expression of gene following drug perturbation
Measurement: gene expression by RNA-seq

Dose=0.1uM (Novartis)

Increased expression (1):
TMEM258
